Organism: Homo sapiens
Source: ChEA3 benchmark signatures
Content: genes that go up after a single transcription factor is knocked out, knocked down or overexpressed (GEO study)

Genes (125):
ABCA1, ABL2, ACSL5, ACTB, AHNAK, AHNAK2, ALS2CL, ANKRD1, ANXA1, ANXA2, ARHGAP29, ATP13A2, ATXN3, BCL2L1, BCL9L, CALM2, CAPN2, CCN1, CCN2, CITED2, COL8A1, CPEB2, CTTN, DLGAP4, DNAJB6,
DOCK9, DPP9, DSG2, DST, DYNC1H1, EEF1A1, EEIG1, EIF3C, EPG5, ETS1, FKBP1A, FLII, FLNB, FLNC, GABRP, GARS1, GPRC5A, HHLA1, HMGA1, HSPA1B, HSPA5, HSPA9, HSPG2, IER3, ITGA5,
KLF6, KRT19, KRT7, LAMB3, LAMC2, LDLR, LENG8, LRATD2, LRRK1, MACF1, MAP1B, MAPK13, MCFD2, MGLL, MSN, MT-ATP6, MT-ATP8, MT-CO1, MT-CO2, MT-CO3, MT-ND2, MT-ND4, MT-ND5, MT-ND6, MTATP6P1,
MYC, MYH9, MYOF, NDST1, NEDD4L, NPIPB3, NPIPB5, OGT, PABPC1, PAG1, PALM2AKAP2, PDLIM1, PEA15, PLAU, PLEC, PPP1R15A, PRSS2, PSMD2, PVR, RCAN1, RPL15, RTN4, SCGB1D1, SDC4, SEMA7A,
SERPINE1, SLC37A2, SLC3A2, SMURF2, SQSTM1, SRRM2, TACSTD2, TGM2, THBD, TIMP2, TLN1, TMBIM1, TMEM43, TMSB4X, TPD52L2, TRIO, TUBA1A, TXNIP, UBC, UBE2H, UBR4, UPP1, VEGFA, VIM, YWHAB

Experiment: STAT3 SIRNA MDAMB231 HUMAN GSE85579 RNASEQ UP
